Gene set: CPC018 HEPG2 6H-BRD-A30395175-10.0
Species: Homo sapiens
Database: Enrichr library LINCS L1000 Chem Pert
Set type: genes differentially expressed after treatment with a drug or compound
Resource: https://clue.io/

Up-regulated or higher (43):
SZRD1, HEBP1, NALF2, ARHGAP15, GLO1, CAT, HCG4, PLEKHH3, ANO1, DENR, H4C4, CIB2, ATRX, HIF1A, EVA1B, CCNF, GAR1, CHKA, ATP2B2, DDB2, BCKDK, BMP2K, LHX2, BCL10, PRB1,
CD320, HCG4B, ARHGAP35, IL6ST, ALDH6A1, REX1BD, AMT, ITFG2, JADE2, AOX1, RETREG2, AURKA, CRLF2, CROCC, CTNND1, EHD1, CDC45, AMZ2

Down-regulated or lower (63):
IL12A, SLC19A4P, MAP2K2, MPZL1, POLR2I, TCF12, EAF2, AAGAB, ENDOU, ADGRE5, KIAA0509, DNAJC6, CDC14A, CD40, CACNA1I, PGAM1, NCR3, INTS9, TERF1, MTMR7, NCR1, ATP6V0A1, SHTN1, PTMA, NPEPL1,
IL22RA1, DNMT1, OR10J1, KDM3A, SFRP1, IFNA14, CCL2, REEP4, KCNQ2, ARHGAP12, JUN, SPSB3, ECPAS, TBC1D1, ITPR1, ACAA2, ITCH, ALG12, CSF2RA, BAHCC1, AKAP13, UBR7, AASS, PPFIBP2, CXCR5,
ITGB3BP, PHKA1, INO80B, ITGA2, CNOT6, ARID4B, DDX31, PTGDR, CHP2, KLHL20, NRP1, RREB1, NMT1
